silicosis DOID-10325 rat GSE29110 sample 983
Rattus norvegicus, Enrichr library Disease Perturbations from GEO

Study: GSE29110
Set type: genes differentially expressed in disease samples or models against controls
Resource: http://www.ncbi.nlm.nih.gov/geo/

Up-regulated or higher (340):
Abcg3l4, Acp5, Acsl4, Acta1, Actr2, Akr1a1, Aldoa, Anpep, Aoc1, Apol11a, Aprt, Arg1, Arhgap30, Arhgdia, Arhgdib, Arpc1b, Arpc3, Arpc4, Arpc5, Atp1a1, Atp1b1, Atp1b3, Atp5f1e, Atp5mg, Atp6v0c,
Atp6v0d1, Atp6v1b2, B2m, Bcl2a1, Bhlhe41, Brms1l, Bst2, Btg1, C1qa, C1r, C1s, C2, C3, C4a, C4bpa, C5ar1, Calm1, Calr, Capg, Casp1, Ccl2, Ccl5, Ccl6, Ccl9, Cd14,
Cd3g, Cd44, Cd53, Cd63, Cd68, Cd74, Cd83, Cfb, Cfh, Cfi, Cfl1, Chi3l1, Chia, Cib1, Clec4a3, Clic1, Cmpk1, Cndp2, Col3a1, Comt, Coro1a, Cotl1, Cox4i1, Cox5a, Cox7b,
Crip1, Cstb, Ctsa, Ctsb, Ctsd, Ctsh, Ctss, Ctsz, Cxcl16, Cxcl9, Cyba, Cybb, Ddx39b, Dpp7, Dram1, Dtx3l, Eef1g, Efhd2, Elovl1, Emp3, Eno1, Enpp2, Fabp5, Fads1, Fasn,
Fbxl5, Fcer1g, Fcgr1a, Fcgr2b, Fermt3, Fetub, Fgg, Flna, Fmnl1, Fn1, Ftl1, Fuca1, Fxyd5, G6pd, Gapdh, Gbp2, Gda, Gm2a, Gmfg, Gnai2, Gng10, Gngt2, Gpnmb, Grina, Grn,
Gsto1, Gzma, Gzmk, Gzmm, H2az1, Hck, Hcls1, Hcst, Hexa, Hmgb2, Hmox1, Hnrnpab, Hp, Hspa5, Ifi27l2a, Ifi30, Ifitm1, Igg-2a, Igh-6, Igtp, Il17ra, Il2rg, Irf1, Irf8, Irgm,
Itgb2, Jchain, Kng2, Lamp2, Lamp3, Laptm5, Lbp, Lck, Lcn2, Lcp1, Ldha, Lgals3, Lgals3bp, Lgmn, Lilrb4, Limd2, Lipa, Litaf, LOC100361467, LOC100362543, LOC100363662, LOC100365106, LOC100910973, LOC290071, LOC362795,
LOC363715, LOC366772, Klra17, Fcgr2al1, LOC683399, LOC685020, LOC686380, LOC690768, Saal1, Lpcat1, Lpl, Lpo, Lsp1, Ly6e, Ly6i, Macroh2a1, Manf, Mcpt8l2, Coxfa4l3, Ifgga2l1, Mgp, Micos10, Mid1ip1, Mmp12, Mt1a,
Muc1, Myo1f, Naaa, Net1, Nfkbia, Ninj1, Nme2, Npc2, Odc1, Ogfrl1, Osbpl8, P4hb, Parp1, Parp9, Pcbp2, Pcna, Pcyox1, Pfn1, Pgam1, Pgk1, Phf11, Pigr, Pkm, Pla2g1b, Pla2g2a,
Plac8, Plek, Plxnb2, Pomp, Ppa1, Ppib, Ppt1, Prdx1, Prdx5, Prf1, Prr13, Psap, Psmb10, Psmb4, Psmb8, Psmb9, Psmd2, Psme2, Ptp4a1, Ptprc, Pycard, Rab11a, Rab1a, Rac2, Ran,
Rbm3, Reep4, Retnla, Rexo2, Rab5if, RGD1309362, Samd9, RGD1564318, Bola2, Rgs10, Rnaset2, Rnf115, Rnf213, Rpl22l1, Rplp0, Rpn1, Rpsa, RT1-Ba, RT1-Bb, RT1-CE12, RT1-CE5, RT1-Da, RT1-Db1, RT1-DMa, RT1-DMb,
RT1-S3, S100a10, S100a11, S100a4, S100a8, S100a9, S100g, Sat1, Scpep1, Sdc4, Sdf2l1, Sema4a, Serf2, Serpinb1a, Serping1, Sftpd, Sh3bgrl3, Shisa5, Sidt2, Sla, Slc26a4, Slc7a7, Slfn3, Slfn2, Slpi,
Smpdl3a, Sod2, Sowahc, Spn, Spp1, Srgn, Srrm2, Stat1, Stat2, Stk10, Stom, Taldo1, Tap1, Tc2n, Tf, Tmem176a, Tmem176b, Tmsb10, Tnfsf13, Trafd1, Tcrb, Tsc22d3, Tubb5, Txn1, Tyrobp,
Ubc, Ubd, Ucp2, Unc93b1, Uqcrc1, Vapa, Vasp, Vat1, Vcp, Vim, Wars1, Wdr1, Wipf1, Xdh, Ywhag

Down-regulated or lower (260):
Cav1, Rpl7a, Pgrmc1, Mprip, Dstn, Sftpa1, Nostrin, Prnp, Egfl7, Id3, Dpt, LOC100363838, Plvap, Rpl35, Gprc5a, Msn, Eng, Rpl17, Ogn, Rpl37, Sparc, Rps12, Vamp8, Krt19, Wif1,
Pdpn, Rps24, Macf1, Tmem43, Col13a1, Bmpr2, Hsbp1, Rpl23a, Rps3a, Gstm2, Rapgef2, Slc29a1, Hoxa5, Mal2, Cd9, Rpl10, Atp5mc2, Bex1, C10h17orf58, Fth1, Ehd2, Tspan13, Serpinb10, Rps19, Cavin3,
Rps27a, Eef1a1, Dynlrb2, Aldh1a1, Ppl, Nebl, Spon1, Klf4, Scgb3a1, Sptbn1, mt-Nd2, Eif3e, mt-Cytb, Gstp1, Tspan7, Cfap144, Tspan12, Nedd4, Srp14, Scn7a, Cnbp, Ednrb, Rnase4, Rpl27, Cav2,
Tppp3, Erbin, Pon3, Ppp2cb, Ctnna1, Dsp, Tacstd2, Cyp2b2, Fhl1, Arid5b, Fmo2, Sparcl1, Mrfap1, Ech1, Rpl22, Aqp1, Rps23, Ubb, Itm2b, Rpl7, Acbd5, Mecom, Cyp4b1, Gsta4, Tmem47,
Sod1, Pals1, Ca3, Laptm4a, Tspan8, Il33, LOC257642, Rps17, Rpl27a, Gnas, Rpl18a, Apln, Hmgn1, Flrt3, Cyb5r3, Tns3, Icam1, Sh3bgrl, Serpinb6a, Rps15a, LOC100360491, Snx2, Aebp1, Dcn, Ace,
Pmp22, Rpl10a, Tmem59, Tjp1, Sult1a1, Cd59b, Cdh5, Selenbp1, Rps7, Csgalnact2, Tpm4, Rab28, App, Cldn5, Cd93, Cd48, Aqp5, Npy, Akap5, Clic3, Myh10, Sema3c, Palld, Cert1, Ndufb4,
Twsg1, Rps21, Tmsb4x, Ces1d, Sptan1, HBA1, mt-Co1, Esam, Sox18, Hbb-bt, Inmt, Tmt1a, Sftpc, Tmem100, Mgst1, Myh14, Myl6, Rps16, Lyz2, Hba-a3, Rps29, Adgrf5, Clstn1, Ctdsp2, Nedd9,
Ramp2, Osbpl5, Myzap, Rpl31, Rpl37a-ps12, Epcam, Nckap1, Rps6, Kras, Lats2, Nudt4, Spon2, Lmbrd1, Ager, Col4a5, Bsg, Tril, Cyyr1, Anxa8, S100a6, Amotl2, Hopx, Rpl4, Txnip, Gpx3,
Scgb1a1, C13h1orf115, Fmo1, Postn, Ooep, Rpl34, Ahnak, Epas1, Pxdn, Cavin2, Phactr1, LOC100362049, Hsd11b1, Emp2, Tcim, Jup, Tns1, Cryab, Reck, Mfap4, Rabac1, Alas2, Magi3, Sec14l3, Crip2,
Bnip3l, F2r, Tceal9, Prdx6, Ptma, Slco2a1, Rpl5, Eif1, Sftpb, Gsn, Naca, Rpl12, F11r, H3f3b, Igfbp7, Rpl9, Tpt1, Rpl26, Rpl19, Rpl23, Perp, Efemp1, Stxbp6, Prss23, Hbb-b1,
Rplp1, Eef1a1l2, Kdr, mt-Nd1, Ltbp4, Itgb1, Dynll1, Hspb1, Eid1, mt-Co2
